Set: Bacterial Bile Salt Hydrolase GSE112571 1
Species: Mus musculus
Database: Enrichr library RNAseq Automatic GEO Signatures Mouse
Study: GSE112571
Set type: genes differentially expressed between conditions of a GEO RNA-seq study

Up-regulated or higher (249):
1810065E05Rik, Abca12, Abcc3, Abcc5, Ablim1, Acsf2, Acvr1b, Adnp2, Adra2a, Afg3l2, Agl, Akr1c12, Akr1c13, Akr1c14, Akr1c19, Alg5, Anapc7, Angel1, Ankrd12, Anp32a, Anp32b, Aox1, Ap3b1, Aplp2, Aqp8,
Arhgap27, Arid4a, Arid5b, Armcx4, Asb4, Ash1l, Atg14, Atosa, Atp2a3, Atp8a1, Bcat2, Bdh1, Bhlhe41, Ca1, Ca2, Ca4, Cacna1c, Casc3, Ccdc88c, Ccdc9, Cdadc1, Cdc14a, Cdc37, Cdhr1, Ces1g,
Ciart, Cipc, Cirbp, Cirsr, Clmn, Cntnap1, Cobll1, Cpeb1, Cry2, Cyc1, Cyp2c55, Cyp2d34, Cys1, Daam1, Dbp, Ddx19a, Ddx47, Dst, Dync2i1, Dynll2, Ehbp1, Eif2b2, Eif3b, Eif3c, Emc8,
Hlf, Epop, Etfa, F3, Fa2h, Fam50a, Fgfr2, Fnbp1, Furin, Gba2, Gcnt3, Gfpt1, Gja1, Gm14226, Gm14519, Gm20775, Gm5884, Golga3, Gpatch2, Gpx3, Gsdmc, Gsdmc2, Gsdmc4, Gsdmcl2, Gstm4,
Gusb, Gypc, Gys1, Hao2, Herpud1, Hivep3, Hk1, Hk2, Hoxb5, Hpcal1, Hsd3b2, Hsd3b3, Hspb6, Htatip2, Hycc1, Ik, Ikzf2, Ildr1, Inafm1, Inka2, Inpp5a, Inpp5j, Ipp, Jade2, Kat6b,
Kcnh1, Kctd3, Klf9, L1cam, Las1l, Lmo4, Lonrf1, Lrig3, Lrrc3, Lrrc42, Lsm14b, Mal, Maoa, Map1a, Mbd2, Mical2, Mims2, Mrpl12, Myh11, Myo19, Mypop, Ncoa7, Nf2, Nob1, Nop14,
Nr1d2, Nr3c2, Nrbp2, Omp, Pacsin1, Pakap, Pals2, Pcca, Pcp4l1, Pdrg1, Per1, Per3, Pfkm, Pigr, Plekha5, Pnpla2, Polm, Polr3c, Pparg, Ppl, Prdx6, Prkab1, Prkcz2, Psmd11, Psmd7,
Ptdss2, Ptgr3, Ptpra, Rab7, Rbm3, Rnd3, Rnf146, Rraga, Rtca, Rufy1, Ryr3, Saa3, Safb, Satb2, Sbds, Sema4g, Sh3yl1, Slc16a9, Slc20a1, Slc25a23, Slc25a33, Slc26a1, Slc26a3, Slc35e3, Slc4a7,
Slc6a14, Slc9a3, Smc1a, Smg6, Smim30, Spry2, St3gal5, Stard5, Stk35, Stk40, Stmn2, Ston1, Stxbp1, Sugp1, Sv2a, Syt1, Syt7, Tacr1, Tada3, Tef, Tmed10, Tnfrsf21, Tom1, Trak2, Tshz1,
Tspyl2, Txn2, Ube2h, Ugdh, Ugt1a5, Ugt8a, Unc80, Upf3a, Upf3b, Usp20, Usp28, Utp11, Vamp2, Vipr1, Wdr26, Wfikkn2, Wwc2, Yipf3, Ywhag, Zc3h6, Zcchc24, Zfp467, Zfp777, Zmat2

Down-regulated or lower (250):
Map2k2, Gimap9, Tgtp2, Klhl22, Mrpl53, Dennd2b, Tmem68, Erbb3, Spsb3, Dbi, Xylt2, Il22ra2, Zfp965, Ptbp1, Glipr2, Gcat, Cyb561d2, Aldh16a1, Ndufa13, Ccdc85c, Adipor2, Irf6, Tgm2, Tubb2a, Rbp7,
Zfp764l1, Bok, Gm3052, Nfil3, C1qc, Mier2, Wrap53, Tm7sf2, Rrp36, Nudt5, Snrpd2, Morf4l2, H3c3, Apol7a, CAAA01147332.1, Pdia6, Arl13b, Ints1, H3c6, Dipk1b, Vwa1, Pheta1, H2ac15, Gje1, Apol9a,
Rad23a, Spon2, Cystm1, Elob, H2ac19, Zfp276, Acnat1, 9430038I01Rik, Nags, Pramel12, Egfl7, Agpat2, Gas2l1, Rab1b, C1qtnf12, Alppl2, Ankmy2, Ypel2, Osr2, Mex3b, Camsap3, Mydgf, Nfam1, Gchfr, Tmem208,
Cda, Fkbp8, Slc25a4, Dolpp1, H2bc13, Skic2, Csf2ra, Exoc7, H2bc15, Eif1ad, Sgpp1, Derl1, Golt1a, H2bc9, Tomm22, Papln, H3c13, C1qb, Cxcl14, Gtpbp6, Stx18, Scrn2, Tfrc, Agpat1, Gm13889,
Tspan14, H2bc4, Timm13, Col18a1, Aldh18a1, Paqr7, Esrra, Pold1, Angptl4, Npas2, Slc18b1, Ndst1, Ggt6, Gm10443, Vbp1, Slc22a5, Pcna, Fbxl5, Cst6, H1f4, H3c7, H2bc8, Tkt, Lrrc57, Dus2,
Pros1, Mrpl4, Dad1, Apoc3, Rnpepl1, Rbm42, Hsp90aa1, Immp1l, Tor4a, Dtx3l, Rasl11a, Tcf3, Adgre4, Trp53i13, H2bc6, Ttc22, Trgc1, H2ac12, H3c11, H4c16, Tcim, Rmdn3, Cdc42ep2, Spns1, Nsmce1,
Timm10b, Trim34a, Nts, Llgl2, Id3, H2-DMa, Pcdh12, Scamp4, Ppp1r14d, Rps4l, Rabep2, Def8, Fen1, Elmod3, Crlf2, Slc25a36, Rab8a, Plvap, Uqcc2, H2ac11, G6pc1, Tinag, Kcnu1, H2ac8, Wrnip1,
Chmp2b, Rhbg, Rpl38, Igfbp3, Kptn, Tifa, Bmal1, Lman2, Map1s, Yy2, Cysltr1, Ttc4, Atp5f1c, Cbx2, H3c1, Cox7a1, Smox, Zfp748, Fbln1, Ptges, Alg12, Ppcdc, Iah1, Mrpl15, H1f3,
Smpd3, Adamts4, Cox16, Rab5if, Coq4, Gdpd5, Cimap1b, Mon1a, Neu1, Ddc, Apol7c, Cyp3a11, Apol9b, Apba3, Tysnd1, Insig2, Zfp518a, Arid3a, HIST1H2AP, Aar2, Ncln, Pdk4, Ogfod1, Rab9, Ier5,
Oaz1, Zfp410, Rnf125, Yes1, H2bc7, Bet1, Arrb1, Bnip5, B4galt4, Sdf2l1, Zfand6, E2f2, Leo1, 2610528J11Rik, Junb, Gm13477, Cdk2ap2, Pnp2, Ms4a6d, Rnf208, 1600012H06Rik, Aprt, Enoph1, Sertm1, Pdgfrb
